Organism: Homo sapiens
Source: Enrichr library HDSigDB Human 2021
Set type: gene signatures collected for Huntington's disease research
Resource: https://www.hdinhd.org/

Genes (36):
- AQP6 (aquaporin 6)
- ATOH7 (atonal bHLH transcription factor 7)
- CA9 (carbonic anhydrase 9)
- CCDC63 (coiled-coil domain containing 63)
- CHRNB4 (cholinergic receptor nicotinic beta 4 subunit)
- CLSTN2 (calsyntenin 2)
- COL18A1 (collagen type XVIII alpha 1 chain)
- CRHR1 (corticotropin releasing hormone receptor 1)
- DAAM2 (dishevelled associated activator of morphogenesis 2)
- DUSP1 (dual specificity phosphatase 1)
- DUSP5 (dual specificity phosphatase 5)
- FAM107B (family with sequence similarity 107 member B)
- FBXL22 (F-box and leucine rich repeat protein 22)
- GABBR2 (gamma-aminobutyric acid type B receptor subunit 2)
- GCNT1 (glucosaminyl (N-acetyl) transferase 1)
- GRM4 (glutamate metabotropic receptor 4)
- IGFBP5 (insulin like growth factor binding protein 5)
- KCNC3 (potassium voltage-gated channel subfamily C member 3)
- KCNH3 (potassium voltage-gated channel subfamily H member 3)
- LINC02210-CRHR1 (LINC02210-CRHR1 readthrough)
- MARCKS (myristoylated alanine rich protein kinase C substrate)
- MDFI (MyoD family inhibitor)
- MMP17 (matrix metallopeptidase 17)
- NAB2 (NGFI-A binding protein 2)
- NECAB1 (N-terminal EF-hand calcium binding protein 1)
- OPN3 (opsin 3)
- PLCB3 (phospholipase C beta 3)
- PLK5 (polo like kinase 5 (inactive))
- RGS8 (regulator of G protein signaling 8)
- RHOBTB2 (Rho related BTB domain containing 2)
- SEMA7A (semaphorin 7A (JohnMiltonHagen blood group))
- SLC44A5 (solute carrier family 44 member 5)
- SNCA (synuclein alpha)
- STAP2 (signal transducing adaptor family member 2)
- SYNPR (synaptoporin)
- TRABD2B (TraB domain containing 2B)

Set: Genes Changed In Cerebellum Of 5 Week Old Atxn1[154Q/2Q] Vs WT GSE122099
Study: GSE122099
